Organism: Homo sapiens
Source: Harmonizome dataset LINCS L1000 CMAP Signatures of Differentially Expressed Genes for Small Molecules
Set type: small molecule perturbation
Association: gene-small molecule associations by differential expression of gene following small molecule perturbation
Measurement: gene expression by L1000 assay

Increased expression (75):
1060P11.3, AREG, ATF3, BHLHE40, BRD4, BTG2, CA1, CA12, CLEC2B, COL5A2, CRABP2, CSTA, CXCL10, DDIT3, DEPP1, DIPK1A, DUSP1, DUSP2, DUSP5, EGFL6, EGR1, EGR2, EMP1, F2RL1, FGFBP1,
FOSB, FOSL2, GABRP, GADD45B, GEM, GRB7, HBEGF, HCAR3, HSPA1A, HSPA6, IFIT1, ISG20, JUN, KLF6, KRT14, KRT6B, LDLR, LPAR6, MAFF, MEIS2, MT1G, MT1X, MT2A, MXI1, MYO15B,
NDRG1, NFIL3, NR4A1, PER1, PGGHG, PHLDA2, PPP1R15A, PTN, RGCC, RGS2, RSAD2, SAT1, SEMA3C, SHB, SQLE, ST18, TCF7L2, TPM2, TRIB1, USP3, VEGFA, XAF1, XIST, ZFP36, ZFP36L2

Decreased expression (39):
- IGFBP4 (insulin like growth factor binding protein 4)
- S100P (S100 calcium binding protein P)
- CYP26B1 (cytochrome P450 family 26 subfamily B member 1)
- STOM (stomatin)
- CDK1 (cyclin dependent kinase 1)
- DLGAP5 (DLG associated protein 5)
- CCNG1 (cyclin G1)
- PRDX2 (peroxiredoxin 2)
- REEP1 (receptor accessory protein 1)
- CD59 (CD59 molecule (CD59 blood group))
- EIF5A (eukaryotic translation initiation factor 5A)
- GRB14 (growth factor receptor bound protein 14)
- ADGRG2 (adhesion G protein-coupled receptor G2)
- PPIF (peptidylprolyl isomerase F)
- GPX3 (glutathione peroxidase 3)
- HSD17B10 (hydroxysteroid 17-beta dehydrogenase 10)
- OLFM1 (olfactomedin 1)
- MYH10 (myosin heavy chain 10)
- ALDH1A1 (aldehyde dehydrogenase 1 family member A1)
- NR2F2 (nuclear receptor subfamily 2 group F member 2)
- HP (haptoglobin)
- SLC1A1 (solute carrier family 1 member 1)
- MARCKSL1 (MARCKS like 1)
- PSAT1 (phosphoserine aminotransferase 1)
- MAP3K5 (mitogen-activated protein kinase kinase kinase 5)
- PLK1 (polo like kinase 1)
- TMEM47 (transmembrane protein 47)
- NPY (neuropeptide Y)
- CLU (clusterin)
- PXMP2 (peroxisomal membrane protein 2)
- SLC27A2 (solute carrier family 27 member 2)
- TCN1 (transcobalamin 1)
- CLIC4 (CLIC family member 4)
- CYFIP2 (cytoplasmic FMR1 interacting protein 2)
- MEF2C (myocyte enhancer factor 2C)
- CCNA2 (cyclin A2)
- FADS1 (fatty acid desaturase 1)
- ID1 (inhibitor of DNA binding 1)
- SERPINE2 (serpin family E member 2)

Set: BRD-K17140735_-666_HEPG2_6.0_h_11.1_um
